LJP008 PC3 24H-(+)-JQ1-10
Homo sapiens, Enrichr library LINCS L1000 Chem Pert

Set type: genes differentially expressed after treatment with a drug or compound
Resource: https://clue.io/

Up-regulated or higher (116):
- ABAT (4-aminobutyrate aminotransferase)
- ACKR3 (atypical chemokine receptor 3)
- ADCY9 (adenylate cyclase 9)
- ALDH2 (aldehyde dehydrogenase 2 family member)
- ALDOA (aldolase, fructose-bisphosphate A)
- ALDOC (aldolase, fructose-bisphosphate C)
- ANXA3 (annexin A3)
- ASMTL (acetylserotonin O-methyltransferase like)
- ATF3 (activating transcription factor 3)
- ATP6V0D1 (ATPase H+ transporting V0 subunit d1)
- BANK1 (B cell scaffold protein with ankyrin repeats 1)
- BLTP1 (bridge-like lipid transfer protein family member 1)
- C14orf132 (chromosome 14 open reading frame 132)
- CACNA2D2 (calcium voltage-gated channel auxiliary subunit alpha2delta 2)
- CCDC85B (coiled-coil domain containing 85B)
- CD24 (CD24 molecule)
- CDH17 (cadherin 17)
- CDKN1A (cyclin dependent kinase inhibitor 1A)
- CEACAM8 (CEA cell adhesion molecule 8)
- CIRBP (cold inducible RNA binding protein)
- CREB1 (cAMP responsive element binding protein 1)
- CRISPLD2 (cysteine rich secretory protein LCCL domain containing 2)
- CSRP1 (cysteine and glycine rich protein 1)
- CXCL13 (C-X-C motif chemokine ligand 13)
- CYFIP2 (cytoplasmic FMR1 interacting protein 2)
- CYLD (CYLD lysine 63 deubiquitinase)
- DNAJC6 (DnaJ heat shock protein family (Hsp40) member C6)
- DRAP1 (DR1 associated protein 1)
- DST (dystonin)
- EDNRB (endothelin receptor type B)
- EFNB2 (ephrin B2)
- EML1 (EMAP like 1)
- EPHB2 (EPH receptor B2)
- FIG4 (FIG4 phosphoinositide 5-phosphatase)
- FOLR1 (folate receptor alpha)
- FZD5 (frizzled class receptor 5)
- GCLC (glutamate-cysteine ligase catalytic subunit)
- GHR (growth hormone receptor)
- GPM6B (glycoprotein M6B)
- GRN (granulin precursor)
- H1-2 (H1.2 linker histone, cluster member)
- H2AC6 (H2A clustered histone 6)
- H2BC12 (H2B clustered histone 12)
- H2BC12L (H2B clustered histone 12 like)
- H2BC4 (H2B clustered histone 4)
- H2BC5 (H2B clustered histone 5)
- H3C10 (H3 clustered histone 10)
- H4C8 (H4 clustered histone 8)
- HEPH (hephaestin)
- HLA-DQA1 (major histocompatibility complex, class II, DQ alpha 1)
- IFI6 (interferon alpha inducible protein 6)
- ITGA6 (integrin subunit alpha 6)
- JAK1 (Janus kinase 1)
- KCNK1 (potassium two pore domain channel subfamily K member 1)
- KLF10 (KLF transcription factor 10)
- LCN2 (lipocalin 2)
- LGALS4 (galectin 4)
- LMO3 (LIM domain only 3)
- LRP4 (LDL receptor related protein 4)
- MACF1 (microtubule actin crosslinking factor 1)
- MAPKAPK2 (MAPK activated protein kinase 2)
- MIR22HG (MIR22 host gene)
- MMP1 (matrix metallopeptidase 1)
- MMP3 (matrix metallopeptidase 3)
- MYCL (MYCL proto-oncogene, bHLH transcription factor)
- NEBL (nebulette)
- NEDD9 (neural precursor cell expressed, developmentally down-regulated 9)
- NR4A1 (nuclear receptor subfamily 4 group A member 1)
- NR4A3 (nuclear receptor subfamily 4 group A member 3)
- ODC1 (ornithine decarboxylase 1)
- OLFM4 (olfactomedin 4)
- PCP4 (Purkinje cell protein 4)
- PECAM1 (platelet and endothelial cell adhesion molecule 1)
- PEG10 (paternally expressed 10)
- PIP5K1B (phosphatidylinositol-4-phosphate 5-kinase type 1 beta)
- PLK2 (polo like kinase 2)
- PRKACB (protein kinase cAMP-activated catalytic subunit beta)
- PRKAR2B (protein kinase cAMP-dependent type II regulatory subunit beta)
- PROM1 (prominin 1)
- PSAP (prosaposin)
- PTP4A1 (protein tyrosine phosphatase 4A1)
- QPCT (glutaminyl-peptide cyclotransferase)
- RCOR1 (REST corepressor 1)
- RGS2 (regulator of G protein signaling 2)
- RHOB (ras homolog family member B)
- RPS4Y1 (ribosomal protein S4 Y-linked 1)
- RRAGC (Ras related GTP binding C)
- RTN3 (reticulon 3)
- RUBCNL (rubicon like autophagy enhancer)
- SF1 (splicing factor 1)
- SHC1 (SHC adaptor protein 1)
- SIK1 (salt inducible kinase 1)
- SLC12A2 (solute carrier family 12 member 2)
- SLC19A2 (solute carrier family 19 member 2)
- SLC25A4 (solute carrier family 25 member 4)
- SLPI (secretory leukocyte peptidase inhibitor)
- SPON1 (spondin 1)
- SQSTM1 (sequestosome 1)
- STX12 (syntaxin 12)
- STXBP1 (syntaxin binding protein 1)
- SULT1A1 (sulfotransferase family 1A member 1)
- TBX3 (T-box transcription factor 3)
- TENT5A (terminal nucleotidyltransferase 5A)
- TKTL1 (transketolase like 1)
- TMT1A (thiol methyltransferase 1A)
- TOX3 (TOX high mobility group box family member 3)
- TPD52L1 (TPD52 like 1)
- TSPAN7 (tetraspanin 7)
- TUFT1 (tuftelin 1)
- UBE2S (ubiquitin conjugating enzyme E2 S)
- UBR4 (ubiquitin protein ligase E3 component n-recognin 4)
- VAMP3 (vesicle associated membrane protein 3)
- VNN1 (vanin 1)
- VSNL1 (visinin like 1)
- WASHC4 (WASH complex subunit 4)
- ZDHHC11 (zDHHC palmitoyltransferase 11)

Down-regulated or lower (86):
ACAT2, ACOX2, ANP32A, APOBEC3B, ARHGDIB, ASPN, AZGP1, C1S, C3, CA12, CBR3, CD58, CD74, CDK1, CFH, COPS7A, CRYBG1, CXCL14, CXCL5, EMG1, EREG, ESR1, FMOD, GGCT, GINS1,
HDGFL3, HLA-DRA, HMGA2, HOXB2, HSPB1, IFI16, IGFBP2, JADE2, KCNN4, KIF14, KRT23, LAPTM5, LMNB1, MAPK13, MGST2, MLLT11, MTF2, MUC16, NBN, NIBAN1, NMI, NRIP3, NRP1, NUP62, OBSL1,
PARP2, PCLAF, PDLIM1, PLAAT4, PLPP2, PLTP, POLE2, PPARG, PYCR1, RAD51AP1, RDX, RFTN1, RUNX1, S100A2, S100A4, SCGB1D2, SCGB2A2, SHCBP1, SLC2A10, SORBS3, SPAG4, SPARC, SPDEF, SPRY2, SUV39H1,
TF, THBS2, TM4SF1, TMEM97, TPBG, VCAM1, VCAN, VGLL4, XIST, XPO7, ZHX2
